# penbutolol-7476

Organism: Homo sapiens
Source: Harmonizome dataset CMAP Signatures of Differentially Expressed Genes for Small Molecules
Set type: small molecule perturbation
Association: gene-small molecule associations by differential expression of gene following small molecule perturbation
Measurement: gene expression by microarray

Increased expression (99):
IKBKB, ANG, MMP14, TFIP11, RECQL5, SNAPC5, LMO2, RAB40C, SHARPIN, SLC1A7, MAFF, ZNF442, BICDL1, SERHL2, SLC26A2, SFI1, GARRE1, FSTL4, JAK2, HHAT, PIDD1, STK11, PLXNB1, AAK1, CLDN9,
SPTBN1, RELB, KDM2A, B9D2, ISG20, MTCP1, GPR153, IL11, H2BC15, ALDH4A1, MBOAT7, MMP16, PIK3R5, INSIG1, ATF3, ATP2C2, VEGFB, PARD6B, SKAP1, MZF1, DDIT4, SNCA, PPIL2, SNCG, SLC4A4,
BTG2, TRIL, NIPAL2, KCNJ5, PRKAR2A, EVA1B, HLA-E, YY1, CAMK2G, THBD, STK17B, ARHGDIB, SLC46A3, RIPOR1, CDC14A, PTGDS, DNPEP, ANKRD26, DLX2, OASL, ADAP2, SLC2A5, NALF1, GNG4, HEMK1,
HMGCS1, GNA14, HMOX1, DUSP4, TOP3B, B3GNT3, RNF126P1, SLC7A11, ZNF134, VN1R1, STAT5B, IRS2, CLTA, AKR1C1, FAAH, GAS7, TBC1D2B, C5AR2, ZNF484, DMPK, KLHL22, HLA-C, MAP1A, MAPK14

Decreased expression (95):
- INCENP (inner centromere protein)
- ZNF280D (zinc finger protein 280D)
- ETAA1 (ETAA1 activator of ATR kinase)
- MXD3 (MAX dimerization protein 3)
- XRCC3 (X-ray repair cross complementing 3)
- IRF7 (interferon regulatory factor 7)
- GPATCH3 (G-patch domain containing 3)
- NECTIN3 (nectin cell adhesion molecule 3)
- SOX12 (SRY-box transcription factor 12)
- SAV1 (salvador family WW domain containing protein 1)
- CHKB (choline kinase beta)
- VAV1 (vav guanine nucleotide exchange factor 1)
- TMPRSS4 (transmembrane serine protease 4)
- LOC642236
- GFOD1 (Gfo/Idh/MocA-like oxidoreductase domain containing 1)
- CARD8 (caspase recruitment domain family member 8)
- MMP15 (matrix metallopeptidase 15)
- VEGFC (vascular endothelial growth factor C)
- MBOAT2 (membrane bound glycerophospholipid O-acyltransferase 2)
- PRICKLE3 (prickle planar cell polarity protein 3)
- CCZ1B (CCZ1B vacuolar protein trafficking and biogenesis associated)
- NACA4P (NACA family member 4, pseudogene)
- COL4A5 (collagen type IV alpha 5 chain)
- SPINK4 (serine peptidase inhibitor Kazal type 4)
- METTL8 (methyltransferase 8, tRNA N3-cytidine)
- H2AC11 (H2A clustered histone 11)
- ZKSCAN4 (zinc finger with KRAB and SCAN domains 4)
- FBXO31 (F-box protein 31)
- DCAF17 (DDB1 and CUL4 associated factor 17)
- DNM1 (dynamin 1)
- ZNF768 (zinc finger protein 768)
- ZNF273 (zinc finger protein 273)
- PNRC1 (proline rich nuclear receptor coactivator 1)
- PLEK2 (pleckstrin 2)
- GABPA (GA binding protein transcription factor subunit alpha)
- CNGB3 (cyclic nucleotide gated channel subunit beta 3)
- BAG4 (BAG cochaperone 4)
- IL4R (interleukin 4 receptor)
- ARHGEF5 (Rho guanine nucleotide exchange factor 5)
- HTRA1 (HtrA serine peptidase 1)
- PSMB10 (proteasome 20S subunit beta 10)
- ALS2CL (ALS2 C-terminal like)
- ABHD18 (abhydrolase domain containing 18)
- PTPRU (protein tyrosine phosphatase receptor type U)
- PIGL (phosphatidylinositol glycan anchor biosynthesis class L)
- PEX26 (peroxisomal biogenesis factor 26)
- PYCR3 (pyrroline-5-carboxylate reductase 3)
- ZNF254 (zinc finger protein 254)
- UBXN6 (UBX domain protein 6)
- GPX2 (glutathione peroxidase 2)
- IRF6 (interferon regulatory factor 6)
- ZNF219 (zinc finger protein 219)
- DNAJA4 (DnaJ heat shock protein family (Hsp40) member A4)
- PACS1 (phosphofurin acidic cluster sorting protein 1)
- TSPYL2 (TSPY like 2)
- CAPN15 (calpain 15)
- PDGFRL (platelet derived growth factor receptor like)
- ZNF226 (zinc finger protein 226)
- ZNF365 (zinc finger protein 365)
- WDR62 (WD repeat domain 62)
- OR7E47P (olfactory receptor family 7 subfamily E member 47 pseudogene)
- NDUFAF7 (NADH:ubiquinone oxidoreductase complex assembly factor 7)
- CDC42EP1 (CDC42 effector protein 1)
- PER3 (period circadian regulator 3)
- CDK3 (cyclin dependent kinase 3)
- MCMBP (minichromosome maintenance complex binding protein)
- DGKE (diacylglycerol kinase epsilon)
- FOXC1 (forkhead box C1)
- ACVR2A (activin A receptor type 2A)
- CCDC85C (coiled-coil domain containing 85C)
- NLRX1 (NLR family member X1)
- ZNF324 (zinc finger protein 324)
- USB1 (U6 snRNA biogenesis phosphodiesterase 1)
- MAP3K1 (mitogen-activated protein kinase kinase kinase 1)
- PPT2 (palmitoyl-protein thioesterase 2)
- MBTD1 (mbt domain containing 1)
- NT5DC3 (5'-nucleotidase domain containing 3)
- FUZ (fuzzy planar cell polarity protein)
- NECAB3 (N-terminal EF-hand calcium binding protein 3)
- PAIP2B (poly(A) binding protein interacting protein 2B)
- GPR27 (G protein-coupled receptor 27)
- CFD (complement factor D)
- HDAC4 (histone deacetylase 4)
- TCTN1 (tectonic family member 1)
- PDP1 (pyruvate dehydrogenase phosphatase catalytic subunit 1)
- VPS39 (VPS39 subunit of HOPS complex)
- CD82 (CD82 molecule)
- TMSB15A (thymosin beta 15A)
- IL17RA (interleukin 17 receptor A)
- TTC33 (tetratricopeptide repeat domain 33)
- STAG3 (STAG3 cohesin complex component)
- IMPACT (impact RWD domain protein)
- THRAP3 (thyroid hormone receptor associated protein 3)
- ACTR8 (actin related protein 8)
- FOXD1 (forkhead box D1)
